# Zopiclone-414 mg/kg in Water-Rat-Liver-0.25d

Organism: Rattus norvegicus
Source: Enrichr library DrugMatrix
Set type: genes differentially expressed in rat or human cells and tissues after a compound
Resource: https://ntp.niehs.nih.gov/drugmatrix/

Up-regulated or higher (349):
Cdv3l1 Apcs C1h11orf58 Cept1 Kdelr1 Fkbp11 Cmbl Pitrm1 Tbca Tmem11 Osbpl9 Yrdc Shmt2 Selenoi Tbce Pdcd6ip Hacl1 C9 Med21 Tfrc Tfam Imp4 Ctsh Bag3 SULT1C1
Emc2 Map2k5 Acsl4 Pnpt1 C1qa Gclc Nek7 Adra1b Immt LOC366772 Prkag1 Ppa1 Phlda3 Calm2 Smad5 Aldh3a2 Babam2 Atp5mc1 Serpina10 Mrps7 Atp5mc3 Gsta2 Pfdn5 Trappc13 Uqcrc2
Mrps33 Hspa8 Retsat Swi5 Dusp7 Bcap31 Apoa2 Hnrnpk Chordc1 Rps17 Acp2 Tsku Luc7l2 Mtx2 Snrnp27 Upb1 Jchain Pfdn2 Chchd3 Popdc2 Rpl23 Atp6ap2 Rnase4 Cox7a2l Atp5mf
Actr10 Psmc1 Churc1 RGD1561181 Eif4a1 Txn1 Fabp1 Sult1b1 Apoe Ndfip1 Rps20 Gpx3 Ndufa3 Clk3 Tmem14c Plpp5 Rpl35a Tubb4b Ptcd3 Psmd12 Wbp1l Stt3b Bola1 Zc3h15-ps3 Timm8a1
Mdh1 Acadm Sephs2 Mrps30 Srsf11 Rbm8a Nae1 Rtcb Bkgd Havcr1 Rps3a Pgam1 Cdh17 Glul Cyp1a2 Sod2 Nupr1 Sec11a Bet1 Rpl12 RGD1564906 Nedd8 Pop5 Mat1a Arf4
Hmgcr Araf Tcp1 Atp1b1 Ehd1 Omd Atp5f1a Atp2b1 Lsm14a Pla2g4a Cyp3a18 Dnajc15 Tln2 Cltc Chmp5 Adra2b Erlin1 Coq3 Rnf7 Pitpna Pbld1 Rcl1 Sult1a1 Ndufb7 As3mt
Crb3 Rpsa Lamp1 HIAT1 Nifk Hdip1 Psmc2 Insig2 Uqcrh Sar1b Selenoh Bola3 Yipf5 Sfpq LOC679725 Pacc1 Cyb5b Chmp6 Vdac3 Inhbe Washc3 Serpina3c Ftcd Diaph1 Tm9sf2
Tmem256 Hspa5 Ldhal1 Mrpl18 Ugt2b15 UGT1A6 Esd Lmbrd1 Uba2 Tmem97 Akr1c14 Trpm7 Asgr1 Bckdhb Eif4e Nudt7 Ankrd13c Tgoln2 Hsd17b10 Fasn Acadvl Cisd1 Cyp2c6 Cdc50a Hspb8
Lypla2 Icam1 Hmgb1 Timm10 Pitpnb Ldha Pdcd2 Phb2 Actl6a Urod Rufy1 Cyb5a Gsta3 Fmc1 Jade1 Psma6 Txndc12 Rbis Ppp1cc Ubl3 Itpa Akr7a3 Cyp7a1 Usp33 Ak2
Mat2b Auh Snrnp25 C18h18orf32 Vdac2 Cyp1a1 Wapl Cyp3a23-3a1 C1qbp Rbbp6 Hnrnpm Gnpnat1 Sult2a1 Tmed9 Rpl6 Lsm5 F10 Fetub Sub1 Sdhd Pcbp1 Nfe2l2 Cox7b Psme4 Cmpk1
Ptpn21 Krcc1 Ran Psmd5 G0s2 Decr1 Psma2 Lyz2 Dpys Tmed7 Ppcs Alb Pld2 Cbfb Pfdn1 Selenof Bnip3l Tmem38b Rheb Polg2 Glod5 Psmb3 Fyttd1 Prdx1 Pgcka1
Dpyd Cyp51 Cyp2c11 Alas1 Uox Clk4 Ndufa5 Mdh2 Akr1a1 Kdelr2 Stbd1 Vmp1 Hmga2 Mif Qprt Fbxw5 Eif5b-ps1 Ltap1 Id2 Cycs Rpl32 Polr2g Dusp11 Sod1 Spp2
Nlgn2 Mal2 Retreg1 Son Bud31 Gdpd1 Nme2 Grpel1 Ndufv2 Nqo1 Snrpel1 Chrac1 Cnot10 C2 Cr1l Uso1 Dnaja2 Rps6 Fam98a Psma5 Ctsl Ephx2 Rbp1 Isca2 Pum3
Psmb7 Rps19 Gstp1 Alcam Sult1c2a Ndufb5 Spcs3 Cp Sec23b Bpnt1 Hspe1 Pgk1 Pmpca Rps8 Psma4 Sts Eif3h Rpl10a Ahcy Ddx1 Kgd4 Cdipt Hadhb Usp14

Down-regulated or lower (251):
Cdh1 Higd2a Agt Gnmt Rnf10 Ctdsp1 Slc66a2 Aldh6a1 Proc Mtarc1 Abcc6 Fads2 Ces1c Mvk C4bpa Ddc Nipsnap1 Rps11 Mpc1 Aif1 Tmem53 Ptgr1 Amacr Trir Ugp2
Ang Egfr Cd302 Acsl1 Acox1 Slc39a4 Comt Hspb3 Atp5mc2 Gbe1 Adh4 Pdia5 Nubp1 Dnajc3 Pnrc1 Pdk1 Copz1 Adh1c Khk Pttg1ip Rnf5 Ugdh Ca3 Mgst1 Myh9
Pigr Cth Tmem50a Adora3 Nrep Tcea3 Echs1 Mbl1 Msrb1 Cideb Srsf5 Lcat Cebpa Psme1 Hp Eci3 Dcxr Nr0b2 Sdhb RGD1565157 Nedd4 C13h1orf115 Dhtkd1 Tnfsf12 Prodh2
Tat Nme3 Cyp4f6 Slc22a7 Nsdhl Azgp1 Lamtor2 Akap8l Apoc1 G6pc1 Dmgdh Coa5 Ehhadh Rpl39 Prkd3 Rps15 Gstm1 Vtn Slc38a3 Ebp Serpind1 Iah1 Wfdc2 Bach1 Dhrs3
Fads1 Eef1b2 Cela1 Nit1 Itih4 Sigmar1 Lrp1 Scp2 Ei24 Sdf2l1 Pxmp2 Pmvk Selenop Fabp7 Rpl29 Clu Trappc1 Dram2 Fbp1 Psmb9 Mst1 Pgrmc1 Gch1 C1s Lhpp
Kat2b Prph Ppp1ca Tst Hrg Ccl6 Cyp2c22 Dnase1l3 Atp5f1d Mtch2 Plbd2 Stmp1 Cavin3 Ypel3 Pxmp4 Abhd14b Plg Hal Csad Dio1 Cyp2f4 Orm1 Rarres2 Gjb1 Rpl10
Carhsp1 RGD1565889 Smpd1 Serpina3n Ndufs7 C1qb Kmo Cuta Tmem176a Serping1 Gdf15 Depp1 Gamt Hpn Kynu Cpq Pck1 Rida Abcc2 Apoa5 Osgin1 Tsc22d1 Slc6a13 Furin Ppp2r1b
Fmo1 Tmbim6 Cxxc5 Slc37a4 Alad Pts Itih3 Cops9 Stard10 Stac3 Baat Ak3 Ctsc Bsg RGD1309362 Snw1 Lias Akr1d1 Pklr Acp3 Cpb2 Hsd17b6 Adhfe1 Acox2 Haao
Urah Zfp36l1 Grhpr RT1-Da Rcbtb2 Ube2b Macrod1 Apoa1 Col18a1 Srd5a1 Ppdpf Ncln Oxa1l Slc25a30 Vps29 Cpn1 Otc Nherf1 Masp2 Adi1 Fah Fgb Slc19a2 Hao2 C3
Adtrp Helz2 Slc27a2 Pabir1 Anapc11 Serpina3m Hadh Sparc Slc10a1 Cdo1 Atp5f1c Creg1 Cyp2e1 Adipor2 Pemt Cd74 Pigu LOC120101643 Nit2 Ephx1 Hhex Tmem205 Sult1e1 Anapc5 Cfi
Naxe
